CPC005 A375 6H-cercosporin-10.0
Homo sapiens, Enrichr library LINCS L1000 Chem Pert

Set type: genes differentially expressed after treatment with a drug or compound
Resource: https://clue.io/

Up-regulated or higher (204):
AASS, ABCA5, ABCA6, ABHD2, ACO2, ACSBG1, ADAM11, ADAMTS7, ADCYAP1, ADD3, ADH5, AGO2, AGRN, AK2, AKAP8L, AKR1B1, AKT3, ALDH3A1, ALDH7A1, AMDHD2, AOX1, APOE, AQP1, ARHGAP33, ARHGAP35,
ARHGEF3, ARID5B, ARIH1, ARL6IP1, ARMC1, ARPP19, ASIC2, ATG9A, ATP11A, ATP1A1, ATP2B3, ATP2C1, ATP6V1F, ATP9B, ATXN10, ATXN2L, AURKA, BAP1, BBS7, BCKDK, BCL10, BCLAF1, BIN2, BRAP, BRS3,
C11orf71, C1orf54, CACNB2, CACNG4, CACNG5, CALU, CAPN10, CARMIL1, CASP1, CAV2, CCDC59, CCDC6, CCDC81, CCDC91, CCHCR1, CCL25, CCND1, CCR9, CD44, CD6, CDC40, CDC45, CDKN1C, CEACAM1, CENPS,
CEP170, CEP57, CEP72, CEP76, CEP83, CFH, CHD8, CHKB, CHMP4A, CLCNKB, CLDN7, CMAS, CMC2, CNMD, COPS3, COPS7A, COPZ2, CREB3L1, CTBP1, CYP51A1, DCAF6, DCUN1D4, DDX18, DDX52, DECR2,
DERA, DGCR11, DHRS12, DICER1, DNAH6, DNAI2, DPM2, DUSP5, EGFR, EIF1AX, EMC7, EN1, EN2, EPB41L3, EPHA3, EPOR, ERG, ESR1, FAIM, FAM149B1, FBXL12, FGF5, FOXC2, FOXRED2, FZD1,
GAPDH, GCFC2, GGA2, GLP2R, GNAI3, GOLGA2, GPR107, GPR22, GTF2E2, H4C4, HDGFL3, HEBP1, HEMK1, HESX1, HIGD1B, HIGD2A, HLF, HLTF, HNF4G, HNRNPAB, HOMER2, HOXA1, HSD17B11, HSP90B1, HYMAI,
IGHM, IL13RA1, ITGB3, JPT2, KIF5C, KNL1, LAMB4, LAP3, LILRB3, LIMS1, LOXL3, MNAT1, MPC2, MTERF3, NABP1, NOS3, NOSIP, NOTCH1, NR0B1, NR0B2, NR3C1, OAT, OGFRL1, PHKB, PPIL2,
PPP1R14B, PRCP, PRKAG2, PSME4, PTK2B, PTPRF, REEP5, REG1CP, REX1BD, ROBO3, SLC14A2, SLC5A6, SMC1A, SMNDC1, SUB1, SYK, TAF4, TCERG1, TGFB2, TLCD3A, TM4SF1, UBE2C, UBQLN2, UTP14A, YJU2,
ZNF148, ZNF512B, ZNF586, ZNF91

Down-regulated or lower (41):
ACOT7 AHCYL1 ATG3 BCLAF1 BHLHE40 CACNA1I CACNB1 CASK CASKIN2 CHD3 CHEK2 CHL1 CHN2 CLIC4 COPB2 CSGALNACT2 CTNNA1 CUL9 DIAPH1 DPP4 EGFR EHBP1 ELK4 GABRR2 GALE
HAP1 HHLA1 IDH2 LINC01565 LMF2 MAPKAPK2 MELK MYO1F NGRN POP4 RAB27A RECK RUVBL1 TIMELESS TMEM161A USP6NL
